Organism: Mus musculus
Source: Enrichr library HDSigDB Mouse 2021
Set type: gene signatures collected for Huntington's disease research
Resource: https://www.hdinhd.org/

Genes (284):
Ackr5, Acta2, Actg2, Adam12, Adamtsl3, Adgrf5, Aebp1, Agtrap, Aldh1a2, Alx3, Alx4, Angpt2, Angptl2, Anpep, Antxr1, Anxa1, Anxa2, Anxa4, Aoc3, Apof, Arhgap28, Asgr1, Aspn, Bgn, Bmp4,
Bmp5, Bmp6, Bmp7, Bmx, Bnc2, C1qtnf1, C1qtnf2, C1qtnf7, C2, C4b, Cald1, Cav1, Cavin1, Cd151, Cd63, Cd74, Cdh1, Cdh5, Cfhr4, Cgnl1, Clec3b, Clic1, Cnn1, Cnn2, Cnn3,
Col13a1, Col18a1, Col1a1, Col1a2, Col3a1, Col4a5, Col4a6, Colec12, Cp, Cped1, Crabp2, Crip1, Crispld2, Crtap, Ctsh, Cybb, Cyp1b1, Cytl1, Dab2, Dcn, Ddr2, Des, Dse, Ecm2, Edn3,
Efemp1, Efemp2, Egflam, Eln, Emilin1, Emp1, Emp3, Enpp1, Ephb4, Ephx1, Erbb2, Eya2, F13a1, Fam114a1, Fam117a, Fam180a, Fblim1, Fbln1, Fbln5, Fbln7, Fcgrt, Fgfbp1, Fgl2, Fibin, Flnc,
Fmo1, Fmod, Fn1, Foxc1, Foxc2, Foxd1, Foxd2, Frk, Fstl1, Fzd7, Gbp2b, Gfap, Gja4, Gjb2, Gprc5c, Gstm7, Gypc, Hcar1, Hmgcs2, Ifitm1, Ifitm2, Igf2, Igfbp2, Igfbp5, Igfbp7,
Il10rb, Il13ra2, Insrr, Irag1, Irf6, Islr, Itga5, Itgb1, Itih2, Itpripl2, Jph2, Kank2, Lama1, Lbr, Lepr, Lima1, Lmod1, Lox, Loxl1, Loxl2, Lpp, Lrrk1, Lrrn4cl, Lum, Lypd2,
Mapkapk3, Mfap4, Mgp, Mmp14, Mpzl2, Mrc1, Mrc2, Mrgprf, Mterf4, Mustn1, Mxra8, Myh11, Myl12b, Myl9, Mylk, Myoc, Myof, Myom1, Myzap, Nfatc4, Nid1, Notch2, Nphs2, Nt5dc2, Ogn,
Olfml2a, Olfml3, Omd, Osr1, P2rx1, Pcolce, Pdlim3, Pdpn, Pear1, Pecam1, Pgghg, Pgm5, Phldb2, Plbd1, Plekhg2, Plekhg6, Pln, Ppic, Prdm6, Prg4, Pros1, Ptgdr, Ptgds, Ptges, Ptgfr,
Ptgis, Pyroxd2, Qprt, Rab3il1, Rab7b, Ranbp3l, Rasl12, Rbpms, Rcn3, Renbp, Ripor3, S100a11, Sdc1, Sema3d, Serpind1, Serpinf1, Serping1, Shc1, She, Six2, Slc12a7, Slc13a3, Slc13a4, Slc19a1, Slc1a5,
Slc22a2, Slc22a6, Slc22a8, Slc26a7, Slc2a4, Slc47a1, Slc6a12, Slc6a13, Slc7a11, Slc9a2, Snai1, Sphk1, Spo11, Spp1, Srgn, Steap3, Stom, Ston1, Svep1, Svil, Synpo2, Tagln, Tbx15, Tbx18, Tcea3,
Tcf7l1, Tead2, Tead3, Tfap2b, Tfpi, Tgfbi, Tgfbr3, Thbd, Thbs1, Thbs2, Thsd4, Tie1, Tlr8, Tnfaip8, Tnfrsf11b, Tnfrsf1a, Tnxb, Tpm2, Trim21, Trim25, Trim63, Tsku, Tspan8, Twsg1, Uaca,
Vim, Vstm4, Vtn, Vwf, Wfikkn2, Wnt5a, Wnt6, Xirp1, Yap1

Gene set: Cortex RNA M28 Module (Skyblue) PMID26900923
Study: PMID:26900923
